Organism: Mus musculus
Source: Enrichr library RNA-Seq Disease Gene and Drug Signatures from GEO
Set type: genes differentially expressed between conditions of a GEO RNA-seq study
Resource: http://www.ncbi.nlm.nih.gov/geo/

Up-regulated or higher (498):
6430548M08Rik, AC149090, Acly, Acsl3, Actb, Actg1, Adcy1, Add3, Aff4, Agrn, Agtpbp1, Ahnak, Aipl1, Akap11, Akt3, Aldoc, Ankib1, Anp32e, Antxr2, Ap2a2, Aplp2, Apoe, App, Aqp4, Arhgap10,
Arhgap5, Arhgef12, Arih1, Arl6ip1, Arr3, Asph, Atp13a3, Atp1a1, Atp1a2, Atp1a3, Atp1b3, Atp2a2, Atp2b1, Atp5f1a, Atp6v0c, Atp6v1b2, Atrnl1, Atxn7l3b, Baz2b, Bbs7, Bcat1, Bhlhe40, Bsg, Btbd1, Btbd9,
C4b, Cadm2, Calm2, Calr, Calu, Camsap2, Canx, Capn7, Caprin1, Ccdc107, Cd24a, Cd47, Cd9, Cdh2, Cdhr1, Cdk19, Cds1, Cds2, Chd4, Chd7, Chd9, Chgb, Chst2, Ckb, Clcn3,
Clstn1, Cltb, Cltc, Clu, Cnn3, Cnot6, Col18a1, Col4a1, Col4a2, Col4a5, Col9a1, Cox7a2l, Cox8a, Cp, Cpe, Cpt1a, Crebrf, Crim1, Cryaa, Cryab, Cryba1, Cryba2, Cryba4, Crybb1, Crybb2,
Crybb3, Crygb, Crygc, Crygd, Cryge, Crygs, Cst3, Ctbp2, Ctnna1, Ctnnb1, Ctsb, Ctsd, Ctsl, Cxadr, Cyfip2, Cyth2, Dbi, Dbp, Dcbld2, Ddr1, Ddx3x, Ddx5, Ddx6, Dkk3, Dlg1,
Dnai4, Drd4, Dstn, Dync1i2, Zfp593os, Eef1a1, Eef1a2, Eef2, Efemp1, Efr3a, Eif2s3x, Eif3e, Eif3j2, Eif4b, Eif4g3, Elf2, Emc2, Eno1, Epas1, Epb41, Erbin, Ext1, Fam171b, Fam234b, Fat1,
Fat3, Fau, Fbln1, Fbn1, Fbxl5, Fgf2, Flt1, Fmn1, Fmod, Folh1, Frmd3, Frmpd1, Fstl1, Fth1, Ftl1, Fxr2, Gad1, Gapdh, Gas6, Gdi2, Gja1, Gja8, Gldc, Glo1, Glp2r,
Glul, Gm10123, Gm15459, GM15662, Catspere2, Gm28661, Gm29216, Capza1-ps1, Ncoa4-ps, Gm8797, Gnat2, Gnb3, Gns, Got1, Gpbp1, Gpsm2, Gpx3, Gpx4, Guca1a, Guca1b, H2ac25, H3f3a, H4c4, H4c8, H4c9,
Hectd1, Hif1a, Hipk1, Hk1, Hk2, Hmgn2, Hnrnpa0, Hnrnpa3, Hnrnpab, Hnrnpc, Hnrnpf, Hnrnpk, Hr, Hsd17b12, Hsp90ab1, Hspa12a, Hspa5, Htra1, Idh3a, Ift57, Igf1r, Igfbp7, Il33, Il6st, Impg2,
Ipo5, Iqgap2, Itgav, Itgb5, Itm2b, Itm2c, Kcnab2, Kcnb1, Kcnj14, Kdm5c, Khdrbs1, Khdrbs3, Kif13a, Kif5b, Kif5c, Klc1, Klf9, Klhl29, Klhl9, Kmt2a, Kpna2, Krt18, Lamp2, Laptm4a, Lars2,
Lgalsl, Lgmn, Limch1, Lpgat1, Lrba, Lrp1, Lrpap1, Lrrc2, Lrrc8b, Lsm14a, Macroh2a1, Maged1, Man2a2, Map3k1, Map4k4, Mbp, Med13, Mest, Mgarp, Mindy2, Mip, Morf4l1, Mpdz, Mprip, mt-Atp6,
mt-Co1, mt-Co2, mt-Cytb, Myh10, Myo10, Myo6, Nap1l1, Nbr1, Ncald, Ncam1, Ncapd2, Ndfip1, Ndufs5, Nectin3, Nedd4, Negr1, Neurl1a, Neurl4, Neurod1, Niban1, Nid1, Nisch, Noct, Nr1d2, Nrcam,
Nsf, Ntrk2, Nucleolin, Nudt4, Nupr1, Oat, Ogdh, Ogfrl1, Opn1mw, Opn1sw, Optc, Pacsin1, Pafah1b1, Pbxip1, Pcf11, Pcmtd2, Pcnx1, Pdc, Pde1c, Pde4dip, Pde6h, Pea15a, Penk, Pex5l, Pgm2,
Gpi1, Pik3ca, Pisd, Pkp4, Pla2g5, Pla2r1, Plcxd2, Plekhb1, Plxnb2, Pms1, Podxl2, Pop4, Ppm1b, Ppp1cb, Ppp1cc, Ppp2r5a, Ppp3r1, Prdx6, Prkar1a, Prnp, Prrc2b, Psap, Ptgds, Ptma, Ptn,
Ptp4a2, Ptp4a3, Ptpn11, Ptprd, Ptprf, Ptprg, Purb, Pygm, Qki, R3hcc1l, Raly, Rbbp4, Rbp3, Rcan3, Rd3l, Rdh10, Reln, Rgr, Rgs9, Rhot1, Ric8b, Rif1, Rnf144b, Rnf145, Rora,
Rpl10-ps3, Rpl11, Rpl13, Rpl27-ps3, Rpl3-ps1, Rpl30, Rpl4, Rpl41, Rpl7, Rpl7a, Rps15, Rps2, Rps27, Rps3a2, Rwdd4a, Sag, Scaper, Scd2, Scg2, Sec14l1, Sec62, Sema5a, Serpina3n, Sf3b2, Sfi1,
Sfrp1, Sgk1, Slc12a5, Slc1a2, Slc24a2, Slc25a4, Slc2a1, Slc38a2, Slc4a10, Slc6a1, Slc6a11, Slc6a6, Slmap, Smc1a, Smim13, Smpd1, Sned1, Snx25, Socs7, Sorl1, Sort1, Spag9, Sparc, Sphkap, Spock2,
Spon1, Spred1, Spry2, Sptan1, Sptb, Sptbn1, Sqstm1, St13, Stat1, Stat3, Stau2, Strn, Stt3b, Sub1, Sv2b, Syt1, Tax1bp1, Tcf20, Thra, Thrap3, Timp3, Tjp1, Tkt, Tmbim6, Tmed10,
Tmem59, Tmod2, Tmsb4x, Tnpo1, Top2b, Tpi1, Trak2, Trappc11, Trf, Trim2, Trpc6, Trpm1, Trpm3, Tsc22d1, Ttbk2, Ttr, Tuba1a, Tuba1b, Tubb5, Tubb4b, Tulp1, Tulp4, Uaca, Uba52, Ube2h,
Unc80, Usp12, Usp32, Usp9x, Vdac1, Vegfa, Vim, Wdr1, Xiap, Ybx1, Ywhab, Ywhae, Ywhag, Zdhhc5, Zfp365, Zfp516, Zfp644, Zfyve9, Zhx3, Zmym2, Zfp106, Zfp148, Zranb1

Down-regulated or lower (499):
Add1, Smg1, Syp, Cdr2, GM21897, Adipor1, Slc30a9, Dync1h1, Ric1, Sf3b1, Rho, Slf2, Creb5, Hba-a1, Pfkp, Ift122, Tet3, H1f2, Gm42857, Map2, Hipk3, Syngr1, Mtrnr2l7, Dhdh, Ttc8,
Upf3b, C2cd2l, Gnb1, Snapc3, Galnt4, Dnaaf9, Plpp2, Gls, Psip1, Plekha8, Cep164, Cers4, Cacnb2, Ppip5k1, Rev3l, Mier1, Rcvrn, Rbm5, Sfpq, Rbpj, Wdtc1, Gm9843, Arhgef26, BC027072, Aldoa,
Dnajc5, Zfp654, H4c16, Zkscan8, Samtor, Rps3, Scn2b, Utp18, Psd, Grtp1, Oxr1, Kdr, Samd7, Eif4g2, Btrc, Srsf3, Pde6a, N4bp2l2, Dhrs3, Tnrc6a, Ddx17, Gm28438, Ccp110, Yod1, mt-Nd1,
Tlcd3b, Appl1, Ldha, Kirrel1, Kdm3a, Son, Pitpnm3, Otud4, BC034090, Rnf207, Dst, Abca4, Ccdc24, Ift81, Hook3, Nfasc, Rpgrip1, Bclaf1, Gm12191, Pitpnm1, Arl4d, Tmem260, Bbs2, Pfkfb2, Suv39h2,
Laptm4b, Rps2-ps10, Psg16, Tdrd7, Zfc3h1, Saxo6, Tln2, Pdzph1, Fryl, Slc16a6, Reep6, Gm14391, Rc3h2, Gm17132, Glrx2, Crocc, Gm2011, Mbnl1, Katnip, Tnrc6b, Gabpb2, Tbc1d24, Itsn2, Cep350, Stam2,
Alms1, Slc38a6, Nefl, BC002163, Asns, Vopp1, Cd59a, Elmod2, Cacna2d3, Fam169a, Rdh8, Rlbp1, Cirbp, Phip, Clasp1, Dpf3, Nr2e3, Nktr, Aqp1, Pclo, Spata1, Kdm4c, Snrnp70, Susd3, Ccn4,
Gm42785, Gucy2e, Sp4, Pgam1, Uckl1, Gnat1, Hjurp, Ttc3, Tspyl4, Usp48, Nrl, Mat2a, Clasp2, Zranb2, Dido1, Arrdc3, Arl4a, Nt5e, Wdr31, Zbed6, Ncoa4, Ccnl2, Pip4k2c, Fam161a, Ptcd3,
Uhmk1, Ncoa2, Kmt2d, Pofut1, Ubxn11, Zscan26, Mfap1b, mt-Co3, Hcn1, Strbp, Qpct, Mef2c, Stxbp4, Btg2, Nlk, Prcd, Hmgn2-ps, Stox2, Luc7l, Cnga1, Hnrnph1, Dgke, Tnrc6c, Tub, Sarm1,
Rsrc2, Uty, Tmem181a, Mpp4, Rnf157, Napb, Tet2, Taok3, Ogt, Zfp280d, R3hdm1, Frmd4b, Rbm25, Ccn2, Kmt5b, Fam149a, Srsf1, Zfp444, Fam3c, Nxnl1, H3f3b, Zfp386, Cntln, Xpo1, Kdm5d,
Igsf9, Gm4631, Pigm, mt-Atp8, Ncapd3, Srsf2, Spc25, Ppef2, Cav1, Ccnl1, Kmt2c, Hs3st3b1, Fyco1, Phf20l1, mt-Nd6, Rbm3, Dusp1, Frmpd2, Pign, Cngb1, Opa1, Bmpr1a, Cc2d2a, Krit1, Arl13b,
Sik2, Rps3a1, Slc24a1, Epm2aip1, Dnah7b, Fxyd6, Plekhb2, Klhl18, Tapt1, Ubn2, Atf7ip, BC005537, Trafd1, Dmd, Hnrnpa2b1, Kcnv2, Thg1l, Cep290, Pcdh15, Tnfaip3, Rs1, Wdr17, Hunk, Zbtb37, Capza1,
Rgs9bp, Ttc14, Brd8, Fam193b, Pcm1, Fam53b, Wapl, Pikfyve, Peg3, Pafah1b2, Rdh12, Fgd4, Vldlr, Senp2, Rbm4b, Kdm5b, Usp33, Gm42927, Nopchap1, Zfp512b, Syne2, Pik3r1, Dio2, Gm21769, Dmxl1,
Samd11, Optn, Ap2m1, Rnf41, Eif4h, Birc6, Per3, Gm6969, Pou2f1, Clk1, Dync2i1, Oxct1, Zc3h4, Msi2, Tma7, Fbxo3, Ddhd1, Slc16a1, Tia1, Slc39a2, Pdzd2, Ybx3, Lrit1, Stmn1, Mturn,
Magi1, Rnpc3, Tbc1d8, Cpsf6, Hsp90aa1, Fam107b, Hexd, Hook1, Gm45038, Srsf5, Gm42669, Atp6v0e2, Dpysl2, Pkm, Ckmt1, Fscn2, Mbnl2, Kmt2e, Gramd1b, Slc26a2, Eif4a2, 9930111J21Rik2, Gm28437, Prph2, Rorb,
Dynlt1c, Rtn4, Akna, Carnmt1, Atp11b, Zfp36l2, Zfp397, Tmem229b, Snrk, Usp6nl, Hspa8, Eif3j1, Eml5, Gucy2f, Golgb1, Glmn, Gm13722, AI314180, Srsf7, Prpf4b, Nadk2, Herc1, Leng8, Bltp1, Hba-a2,
Grip2, Rom1, Tra2a, Bub1b, Tpm3, Mdm4, Gm43960, Thoc5, Aak1, Ush2a, AW549877, Ank2, Pnisr, Scamp5, Prpf39, Trp53bp1, Zfp101, Rufy3, Fabp12, Hbb-bs, Zbtb6, Zfp207, Kpna2rt, Rbm39, Tasor,
Ntm, Usp22, Plk2, Rp1, Herc3, Slitrk2, Ube2d3, Glb1l2, Plch2, Gas7, Tob2, Atf4, Atp11a, Podxl, Rtbdn, Ypel2, Spg11, Tmcc1, Osbpl8, Lbhd1, Eif2s3y, Tm7sf3, Luc7l3, Ppt1, Unc13b,
Stard7, Kif1a, Hycc2, Brwd1, Rbm45, Zbtb18, Slc4a8, Kif21b, Zfp451, Vma22, Epb41l2, Mycbp2, Ythdc1, A930003A15Rik, Gm10182, Abca8a, mt-Nd5, Agpat3, Plagl2, Calm1, Fos, Jarid2, Odc1, Cacna1f, Gm17131,
Zfp236, Rabgef1, Peli2, Rsrp1, Ddit4, Prom1, Mysm1, Pde6g, Zfp329, Grk1, Gpatch11, Slc1a3, Ndnf, Slc43a2, Macf1, Atp1b2, Smarca2, Cacna2d4, Bmf, Cul5, Tmem181b-ps, Gpsm1, Atrx, Tmem72, Eno1b,
Sh3bgrl2, Crx, Ddx3y, Bicd1, Syt4, Heatr5a, Herc2, Gpm6b, Osbpl6, Pde6b, Glcci1, Cep85, Synm, Stk35, Rabgap1l, Snap25, Zfp292, Ankrd33b, Zfp445, Rlf, Dync2h1, Pias3, Slco4a1, Gngt1

Gene set: ABCA4 Retina knockout GSE63772
Study: GSE63772
